Set: Gabaa Enhancement Potentiates Radiation GSE159829 1
Species: Mus musculus
Database: Enrichr library RNAseq Automatic GEO Signatures Mouse
Study: GSE159829
Set type: genes differentially expressed between conditions of a GEO RNA-seq study

Up-regulated or higher (250):
CH25-588N10.2, Cox7c, Psap, Gm10275, Usp4, Gm4149, Uqcrq, Usp14, Tpi1, Rps13, Rps3a1, Tbrg4, Bax, Uqcr10, Capzb, Pfkl, Tmem50a, Hnrnpk, Gnpda1, Rpl39, Ndufb10, Leprotl1, Pdhb, Sae1, Gm14324,
Atp5mc3, Cct5, Rpl31, Ndufs2, H2-T27, Atp6v1e1, Hif1a, Ccnb2, Ahsa2, Tmf1, Tmsb4x, Rps27, Psmb1, Rps4x, Atp5f1d, Irgm1, Dusp3, Sem1, Psmb4, Rps5, Comt, Gm10175, Uba2, Gm10053, Gjb2,
Cox4i1, Miga1, Rpl36al, Rpl8, Ogfr, Lgals1, Eif1, Rps27a-ps3, mt-Atp6, Galk1, Sdf4, Tpt1-ps3, Rps11, Ndufb4c, Psma1, Uap1l1, Slc39a1, Rpl18a, Rplp1, Ctsz, Rpl35, Polr2m, Slbp, Rps10, Rps9,
Atp5mf, Ubb, Atp1b3, Luc7l3, Ptgds, Ephx1, Rpl35a, Zbtb7a, Marcks, Prim2, Sars1, Gm4332, Eif4a1, Fbl, Anxa5, Rpl27-ps3, Pcna, H2-T23, Slc7a5, Rpl10a, Dbi, Polr3e, Rps26, Uba52, Rpl32,
Rpl28-ps1, Ap3s2, Gm10177, Rpsa-ps10, Cst3, Rbck1, Pdlim5, Il10rb, Psen2, Gbp6, Gm7536, Vim, H2-Q4, Gm9794, Zfp575, Myl6, Rpl23, H2-Aa, Mcm7, Rps15, Psmc5, Gnai3, Cbx3, Rps6, Man2a1,
Rpl38, Serp1, Rpl9, Xpnpep1, Cox6c, Oxct1, Etf1, Rpl37, Uqcrb, Spcs3, Rps17, Plxnb2, Pa2g4, Rpl14-ps1, Ssb, Sdhd, Lonp1, Rpl34, Rpsa, Dek, Atp5pd, Gstp1, Nme1, Ppp4c, Rps20,
Rps18, Cox7a2l, Selenow, Capza1, Ywhae, Rpl22l1, Coxfa4, Rfng, Rps7, Srsf5, Skp1, Plin2, Gpr37, Cox7b, Glrx3, Hp1bp3, Zfp207, Nudt3, Cox6b1, Actb, Fdps, Tspan3, H2-Eb1, Bsg, Psmd4,
Ndufb8, Rnf181, Nme2, Hspe1, Srprb, Ociad1, Rps29, Rps28, Rps16, Ctsd, Rbm3, Gstp2, Gm14434, Brd2, Chpt1, Atp5pf, Zmat2, C1qa, Tuba1a, Tgtp1, Mlana, Ndufv1, Rpl4, Ergic2, Itm2b,
Sos2, Tnpo3, Alyref, Rpl35rt, Mup10, Ebp, Apoe, Npc2, C4b, Lmo4, Arhgdib, Srsf2, Slc25a4, Nhp2, Ehbp1l1, Aamp, Kpna6, Rps7-ps3, Cd63, Hint1, Hmga1, Park7, Kmt2a, Rnf7, Hdgfl2,
Hsd17b12, Eif3h, Grk2, Rps3, Mup18, Rps12-ps3, Cd74, Rps23-ps1, Cotl1, Mt1, Rps25, Rpl18, Oaz1, Glrb, Ftl1, Trf, Nucb1, Rpl13a, Rps24, Ppp2r1a, C1qb, Atp5mj, Tm4sf1, Tcirg1, Ywhaz

Down-regulated or lower (250):
9930111J21Rik2, Aak1, Abcb7, Abhd2, Acadsb, Aco2, Aebp1, Aebp2, Afdn, Aff4, Agpat5, Agps, Ahnak2, Akap11, Akt2, Aldh18a1, Amn1, Amotl1, Ankrd11, Ankrd13c, Ap2b1, Ap2m1, Ap3m1, Appbp2, Arhgap30,
Arhgef7, Atad2, Atp2a2, Atp6-ps, Atp6v1d, Atxn1l, Atxn2, Atxn2l, Baz1b, BC005537, Bcl2, Bhlhe41, Bltp1, Bltp2, Bptf, Cbfa2t2, Cbx6, Ccdc47, Ccni, Cd164, Cdv3, Cenpf, Cfap53, Cflar, Cmip,
Cmtm4, Cnot6, Col4a2, Copb2, Creb3l2, Csnk2a1, Cul5, Cux1, Dag1, Dclk2, Dcun1d1, Ddx6, Dennd5a, Dhx15, Dnaja1, Dnajc5, Dnm1l, Dock7, Dtl, Dync1h1, Eif2ak2, Elf2, Ermp1, Etnk1, Fam174b,
Fanca, Fastkd2, Fat1, Fgd4, Fgfr1op2, Fmn1, Fnip2, Frmd4a, G3bp1, Gaa, Gan, Gas2l3, Gask1b, Gatad2b, Gcn1, Gfpt1, GM10040, Gm10288, Gm13464, Gm14296, Gm14391, Gm15097, GM15662, Gm37515, Gm42715,
Gm43540, Gm8797, GM9864, Gmps, Gna11, Gnb1, Golim4, Gsdmc, Gsk3b, Gtf3c3, H1f0, Hax1, Hcfc1, Herc1, Herc6, Hnrnpl, Hook3, Hpse, Hsph1, Ide, Itgav, Kctd12, Kmt2c, Kmt2e, Lactb2,
Laptm4b, Larp4, Lars2, Lbr, Lrrc8d, Lrrfip1, Map4k4, Map4k5, Mapk1, Marchf7, Matr3, Maz, Megf8, Meis2, Mical3, Mob1a, Mrpl15, Mrpl48, mt-Atp8, mt-Nd5, Mtap, Mtdh, Myo10, Myo5a, Myo7a,
Naa50, Nacc2, Nceh1, Ncor1, Nedd4, Nf1, Nfat5, Nfic, Nhej1, Nnt, Nomo1, Nop58, Nopchap1, Npepps, Nsd3, Nup50, Pakap, Pdap1, Pde4dip, Pgrmc2, Phf3, Pigk, Plxnc1, Pnn, Polr2a,
Pom121, Ppp6r3, Prpf40a, Prpf8, Prrc2a, Prrc2c, Cap1, Psat1, Psme3, Psme4, Ptpn11, Ptpn14, Purb, Pvr, Rab10, Rab27a, Racgap1, Rad50, Rapgef1, Rbfox2, Reep3, Rictor, Rrbp1, Sbf2, Scarb1,
Sdhc, Sec24c, Serinc1, Shprh, Sipa1l3, Slc16a1, Slc30a9, Smarcc1, Son, Sorbs3, Sort1, Spop, Sppl2a, Sptan1, Srek1, St13, Stox2, Strbp, Stxbp5, Tacc1, Taok1, Tcf4, Tnfrsf22, Tnpo1, Tnpo2,
Tpr, Trip11, Ttc13, Txndc16, Txndc5, Tyrp1, Ubr2, Unc5c, Usp9x, Utp6, Vma21, Wasf2, Wdfy3, Wdr31, Wdr82, Xpo7, Zc3h11a, Zc3h7b, Zdhhc21, Zeb2, Zfhx2, Zfhx3, Zfp638, Zfp710, Zfp91
